# LJP007 HCC515 24H-ibrutinib-10

Organism: Homo sapiens
Source: Enrichr library LINCS L1000 Chem Pert
Set type: genes differentially expressed after treatment with a drug or compound
Resource: https://clue.io/

Up-regulated or higher (69):
- ABHD4 (abhydrolase domain containing 4, N-acyl phospholipase B)
- AKR1B10 (aldo-keto reductase family 1 member B10)
- AKR1C1 (aldo-keto reductase family 1 member C1)
- AKR1C2 (aldo-keto reductase family 1 member C2)
- AKR1C3 (aldo-keto reductase family 1 member C3)
- ALDH1A1 (aldehyde dehydrogenase 1 family member A1)
- AMACR (alpha-methylacyl-CoA racemase)
- C1S (complement C1s)
- C3 (complement C3)
- CALD1 (caldesmon 1)
- CAPN1 (calpain 1)
- CCDC92 (coiled-coil domain containing 92)
- CDH1 (cadherin 1)
- DDHD2 (DDHD domain containing 2)
- DYNLT3 (dynein light chain Tctex-type 3)
- EIF4B (eukaryotic translation initiation factor 4B)
- EPHX1 (epoxide hydrolase 1)
- ERG28 (ergosterol biosynthesis 28 homolog)
- FGB (fibrinogen beta chain)
- FGF9 (fibroblast growth factor 9)
- FGFR4 (fibroblast growth factor receptor 4)
- FOLR1 (folate receptor alpha)
- FXYD2 (FXYD domain containing ion transport regulator 2)
- GCLM (glutamate-cysteine ligase modifier subunit)
- GLUL (glutamate-ammonia ligase)
- GPX3 (glutathione peroxidase 3)
- GSTA1 (glutathione S-transferase alpha 1)
- H1-2 (H1.2 linker histone, cluster member)
- H2AC6 (H2A clustered histone 6)
- H2BC5 (H2B clustered histone 5)
- HMOX1 (heme oxygenase 1)
- LTBP3 (latent transforming growth factor beta binding protein 3)
- MAGED1 (MAGE family member D1)
- MUC1 (mucin 1, cell surface associated)
- MYB (MYB proto-oncogene, transcription factor)
- MYO6 (myosin VI)
- NQO1 (NAD(P)H quinone dehydrogenase 1)
- NRN1 (neuritin 1)
- NUPR1 (nuclear protein 1, transcriptional regulator)
- OPN3 (opsin 3)
- PDZK1IP1 (PDZK1 interacting protein 1)
- PEG3 (paternally expressed 3)
- PENK (proenkephalin)
- PHACTR2 (phosphatase and actin regulator 2)
- PHYH (phytanoyl-CoA 2-hydroxylase)
- PIR (pirin)
- RARRES1 (retinoic acid receptor responder 1)
- SCD (stearoyl-CoA desaturase)
- SCNN1A (sodium channel epithelial 1 subunit alpha)
- SELENOP (selenoprotein P)
- SERPINA1 (serpin family A member 1)
- SERPINF1 (serpin family F member 1)
- SERPING1 (serpin family G member 1)
- SLC16A7 (solute carrier family 16 member 7)
- SLC27A2 (solute carrier family 27 member 2)
- SLC3A1 (solute carrier family 3 member 1)
- SQLE (squalene epoxidase)
- SULT1A1 (sulfotransferase family 1A member 1)
- TKT (transketolase)
- TM7SF2 (transmembrane 7 superfamily member 2)
- TM9SF3 (transmembrane 9 superfamily member 3)
- TPD52L1 (TPD52 like 1)
- TSPAN6 (tetraspanin 6)
- TUBA1A (tubulin alpha 1a)
- UGDH (UDP-glucose 6-dehydrogenase)
- WDTC1 (WD and tetratricopeptide repeats 1)
- XBP1 (X-box binding protein 1)
- ZBTB18 (zinc finger and BTB domain containing 18)
- ZNF91 (zinc finger protein 91)

Down-regulated or lower (50):
- ARL4C (ARF like GTPase 4C)
- BTG3 (BTG anti-proliferation factor 3)
- CCDC86 (coiled-coil domain containing 86)
- CCL2 (C-C motif chemokine ligand 2)
- CDC42 (cell division cycle 42)
- CDC42SE1 (CDC42 small effector 1)
- CHIC2 (cysteine rich hydrophobic domain 2)
- DUSP4 (dual specificity phosphatase 4)
- EFEMP1 (EGF-like fibulin extracellular matrix protein 1)
- EIF5A (eukaryotic translation initiation factor 5A)
- ENC1 (ectodermal-neural cortex 1)
- ENO1 (enolase 1)
- FABP5 (fatty acid binding protein 5)
- FN1 (fibronectin 1)
- FOSL1 (FOS like 1, AP-1 transcription factor subunit)
- FXYD5 (FXYD domain containing ion transport regulator 5)
- GPM6B (glycoprotein M6B)
- HBEGF (heparin binding EGF like growth factor)
- HLA-DQA1 (major histocompatibility complex, class II, DQ alpha 1)
- HLA-DQB1 (major histocompatibility complex, class II, DQ beta 1)
- HOPX (HOP homeobox)
- IER3 (immediate early response 3)
- IER5 (immediate early response 5)
- ITGA6 (integrin subunit alpha 6)
- LGALS1 (galectin 1)
- LOXL2 (lysyl oxidase like 2)
- LYPD1 (LY6/PLAUR domain containing 1)
- MAFF (MAF bZIP transcription factor F)
- MCL1 (MCL1 apoptosis regulator, BCL2 family member)
- MCM7 (minichromosome maintenance complex component 7)
- MRPS2 (mitochondrial ribosomal protein S2)
- MT1E (metallothionein 1E)
- NTRK2 (neurotrophic receptor tyrosine kinase 2)
- PDE4B (phosphodiesterase 4B)
- PHLDA1 (pleckstrin homology like domain family A member 1)
- PHLDA2 (pleckstrin homology like domain family A member 2)
- PLEK2 (pleckstrin 2)
- PRSS3 (serine protease 3)
- RAMP1 (receptor activity modifying protein 1)
- SLCO4A1 (solute carrier organic anion transporter family member 4A1)
- SNAP25 (synaptosome associated protein 25)
- SOX9 (SRY-box transcription factor 9)
- SPRY2 (sprouty RTK signaling antagonist 2)
- STC1 (stanniocalcin 1)
- TFAP2A (transcription factor AP-2 alpha)
- TFAP2C (transcription factor AP-2 gamma)
- TGFBI (transforming growth factor beta induced)
- TRIM2 (tripartite motif containing 2)
- ZEB1 (zinc finger E-box binding homeobox 1)
- ZFPM2 (zinc finger protein, FOG family member 2)
